# BRD-K79090631_CGP-60474_HME1_24_h_0.04_um

Organism: Homo sapiens
Source: Harmonizome dataset LINCS L1000 CMAP Signatures of Differentially Expressed Genes for Small Molecules
Set type: small molecule perturbation
Association: gene-small molecule associations by differential expression of gene following small molecule perturbation
Measurement: gene expression by L1000 assay

Increased expression (162):
1060P11.3, ABCA1, ACKR3, ACOT7, ADA2, ADAMDEC1, ADCY7, ADD3, ALDH2, ALDH5A1, ALDOC, AMFR, ANO1, AQP1, ATF3, BHLHE40, BLNK, BSCL2, BTG2, C2, CADM1, CALB1, CCL20, CCL8, CD2,
CD4, CD84, CFD, CLEC7A, CLIC2, CLU, COL11A1, COL3A1, COLEC12, CPE, CREBL2, CRP, CTSB, CTSC, CTSZ, CTTN, CXCL10, CXCL9, CYB561, CYB5A, CYBB, CYP26A1, E2F2, ECM1, EGR1,
EIF5A, ENO2, EPHB2, EPHX1, ESR1, EXPH5, FBLN1, FECH, FLRT2, FMO2, FOLH1, FOLR1, FOS, FOSB, FOXF1, FRY, FTH1, FYB1, FZD6, GADD45B, GALNS, GFOD1, GNS, GPM6A, GPNMB,
GPX3, GRN, GSTM3, GSTP1, GUCY1A1, GUK1, HLA-DQA1, HMGN5, HRG, ID3, IDS, IER3, IFI6, IFITM1, IGFBP2, IGFBP3, ISG15, ITFG1, ITPR1, JUNB, KNG1, LAMP3, LGMN, LRBA, LRRC17,
LTB, LTBP1, LYN, MAGEA3, MAGEA6, MAN2B2, MAOA, MDFIC, ME1, MEF2C, MMP1, MMP9, MXI1, NGRN, NMU, NR4A1, NR4A2, NTS, OVGP1, PCBP2, PLBD1, PLD3, PLPPR4, PPT1, PRKAR2B,
PROS1, PRSS21, PTCH1, PTPRD, RBP1, RGS5, RNASET2, RTN3, S100A4, SCD5, SEL1L3, SERINC5, SERPINA5, SERPINF1, SFRP4, SH2D1A, SH3BGRL, SHANK2, SNX10, STC1, STMN2, SYNGR2, TCF4, TFPI, TKTL1,
TMEM14B, TNFSF10, TPD52, TPMT, TPP1, TRBC1, TSPAN7, TUSC3, VNN1, VTCN1, WIF1, XIST

Decreased expression (108):
AHNAK2, APEX1, AURKA, AUTS2, BAG3, BUB3, CAB39, CASP7, CCNA2, CCNB2, CDC20, CDC25B, CDCA4, CDCA8, CEACAM6, CENPA, CLTA, CRK, CSE1L, DCLK1, DDIT4, DDX39A, DKK1, DNAJB1, EAPP,
EIF6, ETV5, FABP7, FHL2, FOXJ3, FOXO3, GABRP, GAS1, GLOD4, HMGCS1, HOXC6, HPGD, HSPA8, HSPH1, IER5, IL1R2, INHBB, IVNS1ABP, JMJD6, KIF20A, KLK5, KPNA2, KRT15, LBR, LTF,
MAPKAPK2, MARCKS, MAT2A, MELK, MKI67, MRPL12, MRPL15, MRPS12, MYBPC1, NFIB, NNMT, NR2F6, NRN1, NUP62, PACSIN2, PCM1, PCNA, PDGFA, PHC2, PLK1, PMP22, PNN, PNP, POSTN, PSD3,
PTX3, PUF60, PXDN, RAE1, RASA1, S100P, SERPINB5, SLC38A2, SNRPB, SOX9, SPINK1, SUV39H1, SYNCRIP, TCN1, TFAP2C, TFF1, TGFBR2, TIMM9, TNFAIP6, TPX2, TRAM2, TRIM29, TUBA4A, TUBB2A, TUBB3,
TXLNA, UAP1, UBE2C, USP22, VCAN, WSB1, XBP1, ZDHHC6
